# Nesbuvir

Organism: Homo sapiens
Source: Enrichr library LINCS L1000 Chem Pert Consensus Sigs
Set type: genes differentially expressed after treatment with a drug or compound
Resource: https://maayanlab.cloud/sigcom-lincs/#/Download

Up-regulated or higher (242):
ABCA8, ABCC5, ACSL1, ADCY9, AEBP1, AGR2, AKAP12, AMDHD2, AMIGO2, ANAPC5, ANKRD10, ANOS1, AOPEP, APBB2, APOD, ARHGAP29, ARID1A, ARID4B, ARL5A, ASAP3, ATXN7, BARD1, BGN, BICD2, BMPR1A,
BRD4, CADM1, CALCA, CAPN2, CCN2, CCSER2, CCZ1B, CD320, CD44, CDC25B, CEP350, CHST2, CIAO3, CLEC11A, CLIC5, COL14A1, COL3A1, COL4A1, COL4A2, COL9A3, CPSF6, CRISPLD2, CRLF1, CSGALNACT1, CTTN,
CUX1, DCLK1, DDX3X, DEGS1, DENND1B, DGCR2, DGCR8, DNAJA3, DNMT1, DOCK9, DSTN, ECPAS, EDRF1, EIF4G1, ELANE, ERMP1, FASN, FASTKD5, FBXW12, FBXW2, FLRT3, FNDC3B, FRY, GALNT2, GALNT7,
GAREM1, GNPTAB, GOLGA8A, GPM6A, GPRC5A, GRIK2, HAPLN1, HAUS2, HELLS, HIP1R, HNRNPA2B1, HOXC10, HOXC6, HSPB8, ICMT, IGF2R, IGFBP5, IMPA2, IMPDH1, ITIH5, JADE2, JAM3, KANK1, KANK2, KAZN,
KIF14, KIF5B, KLHDC8A, KMT2A, KMT5B, LAMB2, LIMCH1, LONP2, LPCAT1, LPIN2, LPP, LRP4, LTBP3, MAGEA1, MAGI1, MAN1C1, MAOB, MAST2, MAZ, MCM7, MED1, MGP, MGRN1, MLEC, MMP3,
MRPS2, MSANTD2, MTCL2, MTF2, MTUS1, MYO6, NBPF10, NCALD, NCAM1, NFATC3, NFIB, NKTR, NLGN4X, NME3, NOP56, NOTCH2NLA, NR2F2, NRIP1, NUDT4, NUP210, NVL, PBX3, PCDH9, PCMTD2, PCNA,
PCSK5, PGGHG, PIEZO1, PLA2G2A, PLAAT3, PLCB3, PLCB4, PLEKHM1, PNISR, PNN, PPP1R13B, PPP2R5E, PRKAG2, PRKCZ, PRP4K, PSMD11, PTCH1, PTPRE, PUF60, PWP1, RAB8A, RABEP2, RBM26, RBM6, REEP1,
REV1, REV3L, RGS5, RPL10, RUFY2, RUFY3, RXRA, S100A8, SATB2, SCAF4, SCGB2A2, SCRIB, SDHA, SECISBP2L, SETBP1, SETD5, SFRP4, SFTPB, SIGLEC15, SIK3, SLC12A2, SLC26A2, SLC35D1, SLC38A1, SLIT2,
SMARCC2, SNTB2, SOBP, SORBS2, SRGAP2, SRRM2, SRSF10, ST6GAL1, STK38, SYBU, SYNM, TACC2, TCF3, TCIM, TCTA, TENT5A, THAP11, TIA1, TM9SF3, TMCC1, TNK2, TNS1, TPD52, TRIM9, TRIO,
TTC39A, TXN, UCHL1, USP6NL, VAMP1, VAV3, WSB1, WWTR1, YBX3, ZBTB18, ZBTB20, ZC3HAV1, ZEB1, ZNF107, ZNF12, ZNF586, ZNF83

Down-regulated or lower (244):
ACTN1, ADD3, ADH5, ADM, AFP, AHSG, AK4, ALCAM, ALDH2, ANPEP, ANXA10, ANXA3, AOC1, AP3S1, APOBEC3G, AREG, ARMCX2, ASAH1, ATF3, ATRAID, BAMBI, BASP1, BBOX1, BCL2A1, BET1,
BEX1, BEX3, BEX4, BTG3, CAPG, CASP1, CBS, CCK, CCNG1, CCT6B, CD40, CD52, CD59, CD69, CD83, CDH1, CDKN1A, CHGB, CHIT1, CHMP5, CLDN10, CLDN7, CLEC7A, CLINT1, CLTB,
CNN2, COG7, COMMD8, CPA3, CPB1, CPE, CRABP2, CREB3L1, CST3, CSTA, CSTB, CTBS, CTSS, CXCL2, CXCL3, CYTIP, DCK, DDIT4, DEFB1, DEPP1, DHRS9, DIPK1A, DKK1, DLK1, DNMT3A,
DOK5, DRC9, DSP, DUSP2, EDN1, EFHC2, EFNB2, EMX2, ENPP2, EREG, ERGIC3, EVI2A, EYA2, F2RL1, F3, FAM171A1, FGFR3, FOLR1, FOSL2, FST, FTH1, FZD1, GABRP, GADD45A, GALNT12,
GCA, GJA1, GM2A, GPN1, GPR183, GPRC5B, GPX1, GSTO1, GSTZ1, HERC5, HLF, HNMT, HPGD, HPRT1, ICAM3, IFI16, IFITM1, IFITM2, IFITM3, IL1RN, IRF6, ISL1, KRT19, KRT5, KRT81,
KYNU, LSP1, LY96, MAFF, MARCKS, MAT2B, MCTP1, MDK, MEIS1, MELK, MGAM, MMD, MRPS33, MS4A1, MS4A4A, MSRB2, MT1E, MT1F, MT1G, MT1H, MT1HL1, MT1X, MT2A, MUC16, MUC5AC,
NAMPT, NDFIP1, NDN, NDUFB5, NLRP2, NME5, NPC2, NT5E, OARD1, PBX1, PDCD10, PEG10, PFKL, PHACTR1, PHLDA1, PIGP, PITX1, PLGRKT, PLP1, PLSCR1, PMEL, POLB, PPID, PPP1R15A, PRKACB,
PTTG1IP, PTX3, QDPR, RAB32, RASGRP1, RBKS, RBP1, RELB, RGS13, RGS4, RIOK3, RNASE1, RNASE6, RTP4, RWDD2B, S100A14, SAMSN1, SCG5, SCGB2A1, SDC4, SEC24D, SERPINB2, SERPINB5, SERPINI1, SEZ6L2,
SKP1, SLA, SLC17A3, SLC1A2, SLC25A24, SLC27A2, SLC2A10, SLC44A4, SNAI2, SPAG16, SPINK4, SPINT2, SPP1, SRC, SSR4, SST, ST6GALNAC2, STEAP1, SUMO3, TAL1, TCEA1, TCEAL2, TCEAL4, TCEAL9, TDO2,
TF, TFF1, TFF2, TGIF1, THBS1, TIMP3, TMEM14B, TMEM158, TNFAIP3, TNFAIP8, TNNT1, TOX, TPM4, TRAPPC3, TRIB2, TSPYL5, VILL, WFDC2, WT1
